# Megestrol_MIA PaCa-2

Organism: Homo sapiens
Source: Harmonizome dataset Tahoe Therapeutics Tahoe 100M Perturbation Atlas
Set type: drug perturbation
Association: gene-drug perturbation associations by differential expression of gene following drug perturbation
Measurement: gene expression by RNA-seq

Megestrol perturbation in MIA PaCa-2 cell line (Tahoe Therapeutics)

Increased expression (100):
- DST (dystonin)
- RPS12 (ribosomal protein S12)
- HLA-B (major histocompatibility complex, class I, B)
- POTEF (POTE ankyrin domain family member F)
- IMMP2L (inner mitochondrial membrane peptidase subunit 2)
- RPL37A (ribosomal protein L37a)
- IL1RAPL1 (interleukin 1 receptor accessory protein like 1)
- RPL36 (ribosomal protein L36)
- RPL26 (ribosomal protein L26)
- PRELID2 (PRELI domain containing 2)
- EIF2AK2 (eukaryotic translation initiation factor 2 alpha kinase 2)
- GBE1 (1,4-alpha-glucan branching enzyme 1)
- SLK (STE20 like kinase)
- PSD3 (pleckstrin and Sec7 domain containing 3)
- CAPRIN2 (caprin family member 2)
- SEMA3A (semaphorin 3A)
- RPS6 (ribosomal protein S6)
- MT2A (metallothionein 2A)
- NFAT5 (nuclear factor of activated T cells 5)
- B2M (beta-2-microglobulin)
- HNRNPU (heterogeneous nuclear ribonucleoprotein U)
- TSC22D1 (TSC22 domain family member 1)
- SERPINA3 (serpin family A member 3)
- PDE10A (phosphodiesterase 10A)
- RPS3 (ribosomal protein S3)
- RPL12 (ribosomal protein L12)
- BNIP3L (BCL2 interacting protein 3 like)
- PIAS2 (protein inhibitor of activated STAT 2)
- RPS2 (ribosomal protein S2)
- DNAJC5 (DnaJ heat shock protein family (Hsp40) member C5)
- STAT1 (signal transducer and activator of transcription 1)
- RPL37 (ribosomal protein L37)
- TP63 (tumor protein p63)
- CADM2 (cell adhesion molecule 2)
- UBE2E3 (ubiquitin conjugating enzyme E2 E3)
- NFKBIA (NFKB inhibitor alpha)
- ENO1 (enolase 1)
- RAD51B (RAD51 paralog B)
- YEATS2 (YEATS domain containing 2)
- RNF213 (ring finger protein 213)
- PLEKHA4 (pleckstrin homology domain containing A4)
- DPH6 (diphthamine biosynthesis 6)
- RPS10 (ribosomal protein S10)
- HMGA1 (high mobility group AT-hook 1)
- VEGFA (vascular endothelial growth factor A)
- PCDH1 (protocadherin 1)
- FNIP1 (folliculin interacting protein 1)
- RPS17 (ribosomal protein S17)
- HLA-A (major histocompatibility complex, class I, A)
- ZNF292 (zinc finger protein 292)
- HSP90AB1 (heat shock protein 90 alpha family class B member 1)
- RPLP2 (ribosomal protein lateral stalk subunit P2)
- S100A9 (S100 calcium binding protein A9)
- DPYD (dihydropyrimidine dehydrogenase)
- PLP2 (proteolipid protein 2)
- AKAP12 (A-kinase anchoring protein 12)
- EFNA5 (ephrin A5)
- RPS8 (ribosomal protein S8)
- PRRC2C (proline rich coiled-coil 2C)
- BCAR3 (BCAR3 adaptor protein, NSP family member)
- YWHAG (tyrosine 3-monooxygenase/tryptophan 5-monooxygenase activation protein gamma)
- ZNF148 (zinc finger protein 148)
- IFI6 (interferon alpha inducible protein 6)
- HIVEP3 (HIVEP zinc finger 3)
- CSMD3 (CUB and Sushi multiple domains 3)
- ZDHHC14 (zDHHC palmitoyltransferase 14)
- OGT (O-linked N-acetylglucosamine (GlcNAc) transferase)
- OPTN (optineurin)
- ASPH (aspartate beta-hydroxylase)
- ENO2 (enolase 2)
- PMEPA1 (prostate transmembrane protein, androgen induced 1)
- TPRG1 (tumor protein p63 regulated 1)
- MSN (moesin)
- ADAM10 (ADAM metallopeptidase domain 10)
- RPS19 (ribosomal protein S19)
- FBXL4 (F-box and leucine rich repeat protein 4)
- RPS21 (ribosomal protein S21)
- ITPR3 (inositol 1,4,5-trisphosphate receptor type 3)
- RPL3 (ribosomal protein L3)
- SDK1 (sidekick cell adhesion molecule 1)
- GNGT1 (G protein subunit gamma transducin 1)
- TPM3 (tropomyosin 3)
- WDR43 (WD repeat domain 43)
- DDX41 (DEAD-box helicase 41)
- KTN1 (kinectin 1)
- ANKRD36 (ankyrin repeat domain 36)
- OAS3 (2'-5'-oligoadenylate synthetase 3)
- CBX3 (chromobox 3)
- KCNMA1 (potassium calcium-activated channel subfamily M alpha 1)
- RPS27 (ribosomal protein S27)
- PARP9 (poly(ADP-ribose) polymerase family member 9)
- CCNL1 (cyclin L1)
- IFIT3 (interferon induced protein with tetratricopeptide repeats 3)
- SMG1 (SMG1 nonsense mediated mRNA decay associated PI3K related kinase)
- MYCBP2 (MYC binding protein 2)
- AKAP9 (A-kinase anchoring protein 9)
- SREK1 (splicing regulatory glutamic acid and lysine rich protein 1)
- GOLGA4 (golgin A4)
- MEF2A (myocyte enhancer factor 2A)
- RPL31 (ribosomal protein L31)

Decreased expression (100):
- VIM (vimentin)
- HSPA5 (heat shock protein family A (Hsp70) member 5)
- TXNRD1 (thioredoxin reductase 1)
- HSP90B1 (heat shock protein 90 beta family member 1)
- GAPDH (glyceraldehyde-3-phosphate dehydrogenase)
- SMURF2 (SMAD specific E3 ubiquitin protein ligase 2)
- TM4SF1 (transmembrane 4 L six family member 1)
- RAI1 (retinoic acid induced 1)
- AHNAK (AHNAK nucleoprotein)
- LOC112694756 (uncharaterized LOC112694756)
- CANX (calnexin)
- ERRFI1 (ERBB receptor feedback inhibitor 1)
- FTL (ferritin light chain)
- ASAP1 (ArfGAP with SH3 domain, ankyrin repeat and PH domain 1)
- SRGAP1 (SLIT-ROBO Rho GTPase activating protein 1)
- DLG1 (discs large MAGUK scaffold protein 1)
- EMP1 (epithelial membrane protein 1)
- SLC4A7 (solute carrier family 4 member 7)
- PTMA (prothymosin alpha)
- ANXA1 (annexin A1)
- RABGEF1 (RAB guanine nucleotide exchange factor 1)
- RGS4 (regulator of G protein signaling 4)
- PABPC1 (poly(A) binding protein cytoplasmic 1)
- SCD (stearoyl-CoA desaturase)
- PHLDB2 (pleckstrin homology like domain family B member 2)
- SERPINB1 (serpin family B member 1)
- UPP1 (uridine phosphorylase 1)
- EIF1 (eukaryotic translation initiation factor 1)
- HDLBP (high density lipoprotein binding protein)
- TMSB4X (thymosin beta 4 X-linked)
- VDAC1 (voltage dependent anion channel 1)
- ZMYND8 (zinc finger MYND-type containing 8)
- S100A6 (S100 calcium binding protein A6)
- MT1X (metallothionein 1X)
- EIF4A1 (eukaryotic translation initiation factor 4A1)
- CLIP1 (CAP-Gly domain containing linker protein 1)
- USP34 (ubiquitin specific peptidase 34)
- LMAN1 (lectin, mannose binding 1)
- CMIP (c-Maf inducing protein)
- ZEB1 (zinc finger E-box binding homeobox 1)
- SEMA3C (semaphorin 3C)
- ERO1A (endoplasmic reticulum oxidoreductase 1 alpha)
- MAP1LC3B (microtubule associated protein 1 light chain 3 beta)
- APP (amyloid beta precursor protein)
- FBXO11 (F-box protein 11)
- S100A10 (S100 calcium binding protein A10)
- TMEM41B (transmembrane protein 41B)
- PRDX1 (peroxiredoxin 1)
- RPS6KA3 (ribosomal protein S6 kinase A3)
- SERPINB9 (serpin family B member 9)
- SLC25A36 (solute carrier family 25 member 36)
- RPL5 (ribosomal protein L5)
- ARF1 (ARF GTPase 1)
- TMSB10 (thymosin beta 10)
- CLIP2 (CAP-Gly domain containing linker protein 2)
- WDR45B (WD repeat domain 45B)
- TNFRSF10D (TNF receptor superfamily member 10d)
- RTN4 (reticulon 4)
- EREG (epiregulin)
- KHDRBS1 (KH RNA binding domain containing, signal transduction associated 1)
- KDM3A (lysine demethylase 3A)
- TSC22D2 (TSC22 domain family member 2)
- ASAP2 (ArfGAP with SH3 domain, ankyrin repeat and PH domain 2)
- IGF2BP3 (insulin like growth factor 2 mRNA binding protein 3)
- ZBTB38 (zinc finger and BTB domain containing 38)
- GCLM (glutamate-cysteine ligase modifier subunit)
- IGF2BP2 (insulin like growth factor 2 mRNA binding protein 2)
- JMJD1C (jumonji domain containing 1C)
- GSK3B (glycogen synthase kinase 3 beta)
- ANKRD28 (ankyrin repeat domain 28)
- ERBIN (erbb2 interacting protein)
- NAMPT (nicotinamide phosphoribosyltransferase)
- NCEH1 (neutral cholesterol ester hydrolase 1)
- POLR2A (RNA polymerase II subunit A)
- DNTTIP1 (deoxynucleotidyltransferase terminal interacting protein 1)
- NAV2 (neuron navigator 2)
- SLC38A1 (solute carrier family 38 member 1)
- ARHGAP5 (Rho GTPase activating protein 5)
- ANXA2 (annexin A2)
- UAP1 (UDP-N-acetylglucosamine pyrophosphorylase 1)
- ARHGAP29 (Rho GTPase activating protein 29)
- SPRED2 (sprouty related EVH1 domain containing 2)
- LDHA (lactate dehydrogenase A)
- MORF4L2 (mortality factor 4 like 2)
- LGALS1 (galectin 1)
- KPNB1 (karyopherin subunit beta 1)
- NBEAL1 (neurobeachin like 1)
- EIF2S2 (eukaryotic translation initiation factor 2 subunit beta)
- GAN (gigaxonin)
- RCAN1 (regulator of calcineurin 1)
- CXCL8 (C-X-C motif chemokine ligand 8)
- WARS1 (tryptophanyl-tRNA synthetase 1)
- BIRC6 (baculoviral IAP repeat containing 6)
- MIB1 (MIB E3 ubiquitin protein ligase 1)
- ERCC1 (ERCC excision repair 1, endonuclease non-catalytic subunit)
- BMERB1 (bMERB domain containing 1)
- CAP1 (cyclase associated actin cytoskeleton regulatory protein 1)
- YBX3 (Y-box binding protein 3)
- FLNB (filamin B)
- AP3B1 (adaptor related protein complex 3 subunit beta 1)
